Set: Oleic acid_MIA PaCa-2
Species: Homo sapiens
Database: Harmonizome dataset Tahoe Therapeutics Tahoe 100M Perturbation Atlas
Description: Oleic acid perturbation in MIA PaCa-2 cell line (Tahoe Therapeutics)
Set type: drug perturbation
Association: gene-drug perturbation associations by differential expression of gene following drug perturbation
Measurement: gene expression by RNA-seq

Increased expression (100):
PSD3, DST, TP63, NFAT5, FTH1, HLA-B, IMMP2L, CAPRIN2, CD44, ZDHHC14, CADM2, SP100, NPAS2, SEMA3A, STAT1, TSC22D1, GBE1, PARP14, PDE10A, DPYD, RASSF8, EIF2AK2, RNF213, TNS3, HSP90AA1,
PRELID2, BCAR3, TGM2, RUNX1, HDAC9, MACF1, RAD51B, AGAP1, WWTR1, FMNL2, SOD2, PLEC, HIVEP3, RIGI, WARS1, SERPINA3, VCL, IFIT3, EHBP1, GNGT1, LPP, ZSWIM6, CSMD3, EPHA4, PLEKHA4,
HLA-E, GNPDA1, RPS12, EFNA5, DDX60L, OAS3, CFLAR, KCNMA1, ZBTB38, INTS6, DPH6, SEMA3C, BICD1, PMEPA1, IFI6, IFIT2, DNER, NEK10, AEBP2, TMSB4X, EEF2, B2M, PLSCR1, EXOC4, KRT18,
ZC3HAV1, HSP90AB1, HOMER1, SDK1, H1-0, RPS6, PMP22, DOCK1, SMYD3, EGFR, PRKCE, BIRC3, IQCJ-SCHIP1, IL1RAPL1, IFIH1, HLA-A, HLA-C, SFTPA2, SQSTM1, SVIL, PTK2, CMIP, RPL12, HELZ2, ABTB2

Decreased expression (100):
HSPA5, TXNRD1, HSP90B1, TMSB10, RAI1, GAPDH, TM4SF1, VIM, UBC, PTMA, RTN4, GARS1, PABPC1, GPRC5A, TMEM41B, EZR, HSPA9, CENPF, SLC38A2, UAP1, CANX, TOP2A, ARL6IP1, NAMPT, EIF4A1,
PHLDB2, POLR2A, MT1X, MAP1LC3B, EIF1, SMURF2, TOP1, JUN, ADAM17, RBM25, ANXA1, MATR3, TNFRSF10D, PPP2R2A, SMC4, NPM1, KDM3A, SLC4A7, ECT2, KHDRBS1, MKI67, USP34, RBM39, ACTG1, NUP58,
WSB1, BRWD1, SYNCRIP, YBX3, SEPTIN7, UPP1, RAD21, WDR45B, KPNA4, TNPO1, ZFAND3, MIS18BP1, GPAT3, ZMYND8, AP2B1, RPS27A, AHNAK, PRRC2C, PUM2, SLC25A36, CKAP5, PCBP2, HMGB2, ARHGAP29, PDIA3,
LDHA, TM9SF3, XPO1, SPRED2, LUC7L2, ANLN, ZFR, POM121, ANKRD28, MORF4L2, SPRY4, MARCHF6, CALU, HIF1A, SCD, SRGAP1, DIAPH3, PUM1, GOLGA4, PIK3C2A, TNFRSF10B, CEP170, TPX2, MAP3K2, RBM27
